Gene list: BRD-K64632606
Species: Homo sapiens
Database: Harmonizome dataset LINCS L1000 CMAP Chemical Perturbation Consensus Signatures
Set type: small molecule perturbation
Association: gene-small molecule associations by differential expression of gene following small molecule perturbation
Measurement: gene expression by L1000 assay

Increased expression (256):
SUV39H1 TIMP1 TMPRSS11E DSG3 COQ8A TMEM53 NUP85 CCDC91 TCEA1 PCK2 SERPINB5 AOC3 FGG CCL15 ZNF529 RO60 ROS1 MTHFD2 P2RY1 CRNN SPRR1B ACTR3B C1orf50 CRCT1 ZNF117
IRAG2 MGLL KRT6B ZNF268 TRPC6 KRT6A XPOT NUCB2 TRAPPC2 PYROXD1 SLC7A11 BANK1 YARS1 TMCC1 KIF14 ZNF493 SEC62 SCEL CXCL12 KCMF1 PKP1 VEGFD TGM3 ATF6 LYVE1
IL33 LRTM1 EIF4EBP1 SH3GLB1 KLHL41 TM4SF4 SLC27A6 CXCL5 DNAI7 OPN3 GNPAT TFPI NME7 PSAT1 PKD2L2 TTN FHL1 SEL1L TMEM267 ACADL NR1H4 CEBPB LAMA2 ZNF426 CPB2
SLC2A2 DAP RGS13 ARHGEF9 KRABD4 LAD1 ITPR2 PLSCR4 CDO1 HOPX ZNF254 SMPX TRAK2 SLC2A10 FGFBP1 SLC6A14 LONP1 MYL2 AMELX ATF2 TAOK3 TNNC2 JADE3 FAF1 USP6NL
DCAF7 SERPINF2 LRRC75B CCDC28A KRT36 SARS1 SAP30BP ENDOU ABLIM3 ZNF814 TNNI1 SPRR1A MAP3K7CL UBE2J1 RNGTT NDUFB2-AS1 RBKS DOP1A C6 GSTM5 OGFOD1 USP13 MT1X C4BPA SLC38A10
ZNF12 GARS1 ABCA5 AREG CASQ2 ECHDC3 PLA1A NUP214 MYH3 COBLL1 RWDD3 DSC2 SELENOP HSD11B1 LLGL2 MUTYH DCAF11 MEOX2 TMPRSS11D CYP27A1 GTPBP2 PPP1R17 PLA2G7 FMO3 DMD
SLC1A4 PLA2G12A INTS13 PLA2G1B LMO3 ARMCX3 MS4A1 NPY2R ACTA1 CYP2C18 AKR1B10 NUP62CL LIAS GCNT3 SLN ARFGEF2 PCYT2 RPL36AL LYRM9 PNLIPRP1 SULT2A1 SPARCL1 INHBE ASPM GYS2
RNF43 STOML1 FAM222B TRAPPC11 PARP16 IARS1 PON3 RHCG PLEKHA2 YARS2 ABCB4 SF3A3 METTL25B CADPS2 GP2 RNF146 GPR87 ITGB1BP2 MYOT ZNF280D SASH1 SEL1L3 SFN ZNF277 STX7
COL4A4 PACRG PHIP NAT9 UBE4B LYZ CYP3A5 CDK7 APOH SLC33A1 ZNF140 XIC CTBP1 PRPSAP2 ZNF839 FGF3 MGP CREB3L2 MGAM TUBGCP5 ATP10D ZNF667 TRIB3 ACSL6 CR2
EPM2A F5 SPINK5 TMEM176A PAFAH2 CCDC102B ZNF573 SFTPC H6PD PLIN3 CBS SREK1IP1 ABCA8 DNAJC2 H2AJ KRT14 PTPN7 SPRR3 RNF187 POR PAX5 HPS6 ZNF675 IGFBP5 TNXB
PEX14 CDC20 ZNF711 LRAT COL17A1 EPB41L4B

Decreased expression (240):
CBR3, GATA3, IRX5, CCNE2, TYMS, CASP10, COL11A1, GADD45B, SLC2A3, IDE, SULF1, PCNA, NOS3, ADAM30, IL1RAPL1, KRTAP5-9, MYLIP, ADAM10, CPNE7, NAT1, AGAP2, MTARC1, RFX5, NR4A2, OPRL1,
MMP11, MAPKBP1, ATP1B1, DUSP2, NOP56, CSF1, PIH1D1, CHAF1B, ANTXR1, SLC28A3, CNTNAP2, HAND2, PLAT, KIF3C, DNASE1L2, PFKM, CD83, FOS, DDX3Y, NSFL1C, CYCS, WWC2, EXTL1, ETV7, ALX3,
PGGHG, MAMLD1, BTG3, PLAUR, SPP1, TICAM1, LRRC15, CRX, NVL, CEL, CEACAM3, INPP5J, GLT8D2, HSPA8, SRSF7, C3orf36, KLF2, IDH3B, SNAI1, PFKFB4, APBB1, CHRNG, FOSB, LUC7L, ERBB4,
DLX2, RFC5, ELOA, PSORS1C2, VPS16, MICA, ADCY6, LCP2, ADORA3, CDC45, TRAF2, KDM5D, IL1RAPL2, LIM2, COL10A1, OR7A5, APOL5, NSMF, GP1BB, TNFRSF25, TGFBR1, DTX3, SOX5, ANXA2, UBA7,
CXADR, MUC4, SLC37A4, PDK1, MAFF, LIMD2, CENPM, PER3, CHRNA5, RGS1, FLRT2, MED13L, TNFRSF13B, DHX9, NFATC4, KDM5B, MAPRE1, KCNS3, ROGDI, ADAM5, GPR75, KCNA10, ODF1, GPRIN2, HBEGF,
KCNE2, TFAM, KITLG, NME8, SRSF6, CLEC11A, CHRM2, LTK, TAPT1, CTAG2, GCH1, S1PR4, NR4A1, UNC119, CACNG2, TNK1, GSTM4, HOMER2, GADD45G, DGKI, GJA8, IFIT2, CEBPE, SNORA21, EPYC,
CFB, GLRB, DHFR, ROBO4, NYX, YWHAZ, TNFSF13B, UTY, SLC16A8, TMEM106C, EDN2, P4HA1, AGAP1, ZWINT, TNFAIP3, LIMD1, SF3B4, KPLCE, POM121L2, EPHB2, TNFSF12, LAG3, CHRM4, CDC7, CXCL11,
NECAB3, PLAU, ARHGAP28, BMPR1B, SV2A, EIF4G3, PLA2G6, CD2, CDON, UCP3, PDP1, CNP, SEMA6D, DNAJA1, KCNH4, HOXC8, PRLR, GINS2, TTC13, PANX1, DEGS1, NOX5, TWSG1, PLXNA3, PIK3CD,
SYP, CRHR1, ATRN, MAGEC2, TOPORS, COLEC12, SIGLEC8, CA11, ABCB9, TRIB2, ALDOA, SEZ6L, RIC8B, NUDT7, CDH11, ACAN, PRKY, MTSS1, SOCS7, LGALS9, FAM234B, FNTB, FBP1, ZC3H12A, KRT3,
TPSD1, SECTM1, HPN, AURKB, EGOT, NAGA, GPD2, CHRM5, B4GALT1, KCNE4, POU3F4, ATXN8OS, ACVR2A, RRM2, CBLIF
